Plicamycin_NCI-H2030
Homo sapiens, Harmonizome dataset Tahoe Therapeutics Tahoe 100M Perturbation Atlas

Plicamycin perturbation in NCI-H2030 cell line (Tahoe Therapeutics)

Set type: drug perturbation
Association: gene-drug perturbation associations by differential expression of gene following drug perturbation
Measurement: gene expression by RNA-seq

Increased expression (100):
HSP90AB1 TPM3 PCBP2 RPL3 SAMD4A RPS18 APP CCNL1 NPM1 MCL1 MYH9 DNAJC5 RPS12 WDR43 MACF1 UBASH3B CRIM1 EIF3A KTN1 BIRC3 MSN PTMA RNF145 FMNL2 PDLIM5
ADAM17 PPP3CA HNRNPA1 ERRFI1 ANKRD11 HDGF ZFAND3 RBM25 MATR3 MYL6 TRIO RERE SREK1 AKAP12 CSDE1 TAF15 HNRNPR CDC73 NUP58 PUM2 SCD UBA6 PAWR CASC3 WAC
HNRNPDL PFKP DIAPH1 IWS1 DGKD MYOF COPA SPTBN1 AKAP13 PPP1R15A HNRNPH1 SMAD3 PNN PICALM RPS7 PABPN1 BIRC6 ABCF1 RB1CC1 CCNY TBC1D8 HNRNPA2B1 SNRNP200 KIF5B SRSF5
YTHDC1 GBE1 CTNNA1 SYNCRIP CFLAR RBPJ HNRNPU SUPT5H MLLT10 HNRNPA3 SFPQ LUC7L3 BCLAF1 YY1AP1 TJP1 CTNND1 PNISR HYOU1 EIF4G1 MIER1 XPO1 DDX39B PCMTD1 UBAP2L AATF

Decreased expression (100):
GAPDH, FTL, TMSB10, MT2A, IGF2, ROBO2, ACTG1, FTH1, TFPI2, HSPA5, RPL19, IER3, TXNRD1, VIM, THSD4, RPLP1, PDE4D, RPS21, TM4SF1, RPL23, CAVIN1, TPT1, PABPC1, EIF1, RPL8,
CYP1B1, RPL35A, PFN1, S100A10, RPS15, MAP1LC3B, S100A9, SERF2, RPS8, RAB1A, RPS19, RPL28, MAML3, RAB7A, S100A6, BICC1, ASTN2, RPS5, LOC102724023, RPLP0, LDHA, IGFBP3, SLC38A2, RPL32, PITPNC1,
RPS16, FUS, CALM2, RPL34, SVIL, RPL36, NQO1, AP2B1, NEGR1, HDAC9, KYNU, RPS23, CXCL8, PPIB, VDAC1, ARPC2, EGR1, ANXA2, FGB, VPS13B, ASH1L, RPS6, IGFBP4, COXFA4L3, RPS29,
RPL6, RACK1, CSGALNACT1, RPS11, TPI1, PPDPF, CDK12, FOSB, CUX1, ITFG1, PTK2, ASAP1, JUN, ARIH1, MYL12B, LOC112694756, LGALS1, RPS25, DOCK4, RHOA, TUBB, ARF1, FOS, IFITM3, SERPINE2
